Organism: Homo sapiens
Source: Harmonizome dataset LINCS L1000 CMAP Signatures of Differentially Expressed Genes for Small Molecules
Set type: small molecule perturbation
Association: gene-small molecule associations by differential expression of gene following small molecule perturbation
Measurement: gene expression by L1000 assay

Increased expression (90):
1060P11.3 AARS1 ACBD3 APOD AREG ARHGAP29 ARHGEF2 ARL4C ASNS ATF4 BHLHE41 C2CD2 CBLB CBS CD38 CD55 CEP57 CITED2 COBL CPB1 CSGALNACT1 CTH DBT DCN DDIT4
DEPTOR DHRS2 DLD EREG FBP1 FHL1 FHL2 G0S2 G3BP1 GADD45A GFPT1 GLDC GOT1 H1-2 HMGA1 HOXC6 HSD11B1 KRT14 KRT18 KRT6B LUM MCL1 MMP3 MOCOS MT1E
MT1G MT1M MT1X MYB MYC NBPF10 NFIL3 NTRK2 PAPSS2 PCK2 PDE4DIP PHLDA1 PMAIP1 POPDC3 PRKAR2B RETREG1 RIOK3 RPL37A SESN1 SGK1 SLC1A1 SLC2A3 SLC38A1 SLC38A2 ST6GALNAC5
STC2 TAF1D TFF1 TLR4 TP53 TPD52L1 TRIB3 TSPAN8 USP1 VTCN1 WSB1 XBP1 XPOT ZEB2 ZNF721

Decreased expression (57):
- A2M (alpha-2-macroglobulin)
- TGFBR2 (transforming growth factor beta receptor 2)
- RGS2 (regulator of G protein signaling 2)
- COL4A5 (collagen type IV alpha 5 chain)
- KANK1 (KN motif and ankyrin repeat domains 1)
- HHEX (hematopoietically expressed homeobox)
- C3 (complement C3)
- COL4A6 (collagen type IV alpha 6 chain)
- CTSH (cathepsin H)
- PAM (peptidylglycine alpha-amidating monooxygenase)
- AURKA (aurora kinase A)
- S100P (S100 calcium binding protein P)
- DKK1 (dickkopf Wnt signaling pathway inhibitor 1)
- MYH11 (myosin heavy chain 11)
- FABP5 (fatty acid binding protein 5)
- ACTG2 (actin gamma 2, smooth muscle)
- IGF2BP3 (insulin like growth factor 2 mRNA binding protein 3)
- LAMC1 (laminin subunit gamma 1)
- MMP11 (matrix metallopeptidase 11)
- LOC100505650
- CKAP4 (cytoskeleton associated protein 4)
- FBLN1 (fibulin 1)
- STK39 (serine/threonine kinase 39)
- KIF20A (kinesin family member 20A)
- CAST (calpastatin)
- RPIA (ribose 5-phosphate isomerase A)
- TEX10 (testis expressed 10)
- CYB5A (cytochrome b5 type A)
- GNAS (GNAS complex locus)
- GRIA2 (glutamate ionotropic receptor AMPA type subunit 2)
- CCNF (cyclin F)
- LMO2 (LIM domain only 2)
- MTSS1 (MTSS I-BAR domain containing 1)
- FGG (fibrinogen gamma chain)
- HSD17B2 (hydroxysteroid 17-beta dehydrogenase 2)
- TIMP3 (TIMP metallopeptidase inhibitor 3)
- FAM162A (family with sequence similarity 162 member A)
- PDIA3 (protein disulfide isomerase family A member 3)
- TARBP1 (tRNA guanosine 2 -O-methyltransferase TARBP1)
- HPGD (15-hydroxyprostaglandin dehydrogenase)
- AKR1B10 (aldo-keto reductase family 1 member B10)
- ACSL5 (acyl-CoA synthetase long chain family member 5)
- SPOCK1 (SPARC (osteonectin), cwcv and kazal like domains proteoglycan 1)
- PSCA (prostate stem cell antigen)
- PWP1 (PWP1 homolog, endonuclein)
- FGB (fibrinogen beta chain)
- MEIS1 (Meis homeobox 1)
- NUP62 (nucleoporin 62)
- S100A8 (S100 calcium binding protein A8)
- TLE1 (TLE family member 1, transcriptional corepressor)
- CA12 (carbonic anhydrase 12)
- PNMA1 (PNMA family member 1)
- S100A10 (S100 calcium binding protein A10)
- MMP9 (matrix metallopeptidase 9)
- AGT (angiotensinogen)
- ELP1 (elongator acetyltransferase complex subunit 1)
- BEX3 (brain expressed X-linked 3)

Gene set: BRD-K43620258_3,5-dichloro-2-hydroxy-N-(2-methoxy-5-phenylphenyl)benzenesulfonamide_A375_6.0_h_80.0_um
